# NBPF11

Organism: Homo sapiens
Source: CM4AI KOLF21J CRISPRi Gene Perturbation Atlas, Harmonizome

Up-regulated genes (235):
TXNRD3, PBK, TRPV5, CAPN9, BFSP2, EOLA1, TPPP2, ZNF662, ST6GALNAC2, HERC2, APOC2, KIAA2013, TMEM184A, CDT1, MYRIP, MRPL43, RNF19B, TMEM145, NLRP13, NUDT8, MYMK, AKNAD1, HDIP1, RUNX1, DOC2A,
FBXL8, LRRC51, CALCA, PKM, OXT, UBA7, CCNB3, ADAM12, ECE2, SAMD11, MAMDC4, RAD50, NPC1L1, NOTCH2NLC, PDC, IGF2R, FOXP3, PRCP, SPMIP10, RPS9, VSX1, IRF5, SLC32A1, LTF, RGPD3,
GCOM1, SLC22A6, KISS1R, AP5Z1, RNF38, ASCL1, NOS3, TSHZ1, RAG2, SFTPB, SPMAP1, IL11, MAGEA4, EGR2, MS4A13, PCDHGB1, TMPRSS6, ZPLD1, CYSRT1, PLCZ1, MYF5, SYT15, C11orf91, OTOF, PXDNL,
NPAP1, TXNDC16, CLEC4M, TMEM61, APOA1, ZNF835, KLHL1, TEN1, PCSK2, INSL6, SBSN, LGI4, PAX4, SLC2A3, DNAAF6, GBX1, ALG12, RRH, RRAD, PCDH12, PAQR3, LILRB5, MGA, EDAR, KCNK7,
TMEM151B, PKP1, NKX6-1, TMPRSS4, PDF, OTOP2, CLEC5A, LMO1, OR52N4, OR52E4, BTG1, UPK1B, COL23A1, RBM24, TRMT6, DNAI7, EFCAB9, CCDC82, MYADML2, AHRR, MSANTD3, PACSIN3, FAM76A, SPATA31G1, ALDH3B1,
C10orf67, ZC3H12C, TWIST1, KLK4, ANO3, TMEM272, FDX1, OSTN, DGKG, CLEC4A, SOST, XKRX, KLHL11, ABCC2, IQCN, RNF183, SERPINE3, PEAR1, SLC8A3, CSAG1, SPON2, CARS2, RNF151, EPN1, MYOM3,
RD3, LRRD1, PRICKLE4, PLCB2, USH1G, SPMAP2L, IDH3G, SLITRK1, VWA7, ACOT4, CXCL14, SPAG8, ROS1, ZMYM2, ABHD15, LRRIQ3, CD274, PHLDB1, CR1, TBC1D3L, MAF, WFDC1, EFCC1, PAG1, RAB3IL1,
AOC3, RHOD, KCNK15, SLC5A12, SCN10A, CELA2A, GTF3A, DNAJC22, PLOD1, KCNIP3, C16orf86, NECTIN4, HNF1B, FABP12, NTRK1, TAB1, SIGLEC15, MAP3K7CL, CCDC154, MAGEA12, MT1M, NFAM1, SCNN1G, KCNJ9, ATOH1,
ABCB1, SERPIND1, FNDC9, DTYMK, ZNF70, FIMP1, RADIL, KASH5, KIAA0040, ADGRD1, UBE2U, CLNK, XPNPEP2, RIIAD1, SPMAP2, C13orf46, TMPRSS5, ZNF366, C1GALT1, FAM177B, GJC2, TUBB8, VCPKMT, SPATA18, ME2,
SMKR1, RIPK3, CCR8, FBXO34, ERN2, C5orf58, ADRB3, SLC52A1, AKR7A3, HEPACAM
